# shPALB2 GSE45714 mcf7:482

Organism: Homo sapiens
Source: Enrichr library MCF7 Perturbations from GEO
Set type: genes differentially expressed in MCF7 cells after a perturbation
Resource: http://www.ncbi.nlm.nih.gov/geo/

Up-regulated or higher (309):
CASTOR3P, CNNM1, ATP6V0E2, CKB, ACACB, GAL3ST2, LRRTM1, SHB, PDIA3P1, SLC25A12, COLEC12, STT3B, RUSC2, AQP11, MAP3K11, ALCAM, CPEB4, TTTY3, HOXA6, CACNA1H, GDF9, MBNL1-AS1, ANKRD50, TMEM37, HMGB3,
MYCN, THEM6, GATD3, BBOF1, STIP1, ZNF157, RPLP2, PKD1P1, ADIRF, MYH7B, CRAT, C6orf62, HLA-DPB1, RPS26, DMAC1, GDF7, CLSTN2, RAB11FIP4, GRHL2, SGCA, WFDC10A, DEPTOR, TACR2, HMGB3P1, IQSEC2,
IL36A, ASTN2, ZSCAN5A, ACSS1, CBX6, HLA-DQA2, RNF216, BRCC3, ANXA9, RGL4, TIMM17B, STAT2, ILF2, C9orf152, NKX2-8, TRIML2, ARNT2, B3GNT1, PLGRKT, OR1B1, PRL, DUSP16, CYP4V2, PRSS54, GLIPR1,
DENND11, PDIA6, TRIM73, HOXC5, HLA-DRB5, IGIP, SF3A3, RND2, RSPH6A, HID1, HECTD3, CREB3L4, STK32A, HSPB6, KPNA4, CA5B, FAN1, ZBTB38, DYNLT2B, GON7, GUCY2F, POLD4, CMBL, BMI1, SREBF2,
SYNE1, STK10, NDUFC2, TMEM54, COL4A5, FARP2, ECHDC2, SOX13, ADO, UGGT2, DHRS4L2, GAGE12E, POLDIP2, PLXNC1, SUN2, RAC3, USP30, YPEL3, SCEL, PPARGC1A, TTTY10, PYROXD2, DHCR24, BFSP1, SRARP,
CD99L2, TCP11L2, CLEC3A, FOXO1, SKIC3, MAP6D1, KATNB1, KIAA1958, DRC10, ADCY1, ABCC6P2, TNFRSF21, COXFA4, RGMA, TRAPPC2B, HSFY1, AFAP1L2, NKX2-6, PSENEN, ZBTB8A, SAR1A, CFAP206, NR2C2, PLEKHS1, XPNPEP3,
FTO, ABHD12, CFD, YWHAQ, AK9, ABHD16A, SYT13, CALCOCO1, ZNF181, EPHX2, MAP2K1, DNAJC22, EEF1AKMT1, RNF123, DNAJC4, DPH7, SURF2, GUCA2B, TLE6, ANKRD46, HEBP2, CPE, SOX12, C1orf115, SFMBT1,
MPV17, ETV6, PRSS23, SMCR8, IL37, PTPN23, POLR3A, SMIM14, NAA20, THOC1, PPP1R7, CTNND2, PGM1, STT3A, HSPB3, CRABP1, CYB5D1, DDAH1, CRACR2B, SERPINB5, BEX5, DYNLT2, LOC146481, LINC00200, ANKRD13C,
RAB22A, CCDC144BP, PMCH, HEBP1, AGR2, ELOVL4, GCM1, GUCA1B, MTMR2, FAM217B, HLA-DRB3, HLA-G, ADAMTS9, TTC28, TNNI1, PIERCE1, EPHX4, BCAS1, OR10T2, SYP, LINC00663, SFSWAP, ACOT4, PPP1R14A, ACAA1,
CADM1, DYNLT5, AMTN, CPT2, WDR25, IL12RB2, RGL3, R3HDML, PPM1J, RAD9B, SURF4, POGK, TNFRSF25, MIMS2, CPD, RALA, ARSD, COL3A1, HACD1, ABCC5, ACP3, ASB9, ANKRD34A, KCTD20, KCNH5,
CYP2J2, FAM8A1, CIRBP, ARHGAP42, LTA, SIAH2, DPP9, ARHGDIB, TM9SF2, EGLN3, PPCDC, DHRS4, NDUFA2, SPINK8, CAPN13, TSHZ2, CLN3, CRY2, SLC6A19, VHLL, MRPL42, HMGB2, G6PC3, LOC101926975, TNS1,
SUV39H1, CXCR4, DENND5B, DMRTA1, ADIPOR1, SLC41A1, CDS2, CROT, RFPL1S, SPARC, NUBP1, SPINK4, TMEM158, C12orf76, RBM17, ARID3A, MRPL1, OACYLP, SLC8A2, GUCY1A2, METTL25, MIR1234, EEF1G, ACP2, APCDD1,
SLC45A1, RPS10, LNPK, TTC36, SYNGR4, TLK1, RAB12, EFNB2, APOD

Down-regulated or lower (291):
AARS1, ABCC4, ABHD17A, ACSL1, ADAM17, ADM, ADM2, ADSS2, ANXA1, AP1S2, ARHGEF2, ASNS, ASPNAT, ATP2B1-AS1, ATP6V1B2, AURKB, B4GALNT1, B4GALT5, BCAT1, BMP5, BOD1, BOP1, BORA, BORCS8-MEF2B, BRIX1,
C1orf198, CA12, CA4, CAVIN4, CBL, CBS, CCDC25, CCNA2, CCNB1, CDC20, CDC45, CDCA7, CDH26, CDK19, CDK2AP2, CEBPB, CEBPG, CENPA, CENPE, CENPK, CENPN, CENPW, CEP55, CEP85, CFAP97,
CGAS, CHAC1, CKAP2L, CKS1B, CLCF1, CLDN1, CMTM8, CNKSR3, COL16A1, COPS4, CORO1C, COTL1, COX6A1, COXFA4L3, CPLX1, CPXM2, CRLF3, CSRP2, CT45A3, CYP2S1, DDX18, DDX60, DEFB1, DHRS3, DIO2,
DLG5, DNER, DOCK11, DPYSL2, DSC2, E2F7, EGLN2, EIF2AK2, ELK1, EMC4, EP400, EPHA2, EPHA4, EXD2, EXOC3L2, FAF2, FAM107B, FAM117B, FAM120B, FAM157B, FAM241B, FAM43B, FBXL7, FBXO10, FCER1G,
FCGR3A, FCHSD2, FIRRM, GFRA3, GJB5, GPR139, GPR22, GPR25, GRIP1, HDHD2, HDHD3, HOTAIR, HSPB9, IFITM5, IGF2, IGFBP1, IGFBP2, IGFBP3, IGFBP7, IGFL2, IKBKG, INO80C, INPP5A, ISG20, ISG20L2,
ITM2B, ITPR2, IZUMO1, JAZF1, KANK2, KARS1, KAT2A, KCNA10, KIRREL1, KLF17, KLHDC2, KLK14, KLK5, KLK7, KLK8, KNTC1, KRTAP10-8, KRTAP10-9, L3HYPDH, LCE2B, LCN8, LCP2, LRP11, LRP2, LRRC27,
MAFK, MAGEE1, MANF, MBOAT7, MCCC1, MCF2, MFSD11, MFSD2A, MRAS, MRPS22, MYO5A, NDE1, NDOR1, NDUFB2, NEIL1, NGDN, NKAIN3, NOD2, NPPC, NSG2, NUDT9P1, OCA2, OCEL1, OLFM2, OLFM3,
OLFML1, OLFML3, OLIG1, OLIG3, OTUD7B, OXGR1, PACC1, PAN2, PAQR3, PARP6, PDE1A, PDIA4, PFN2, PFN4, PGA5, PID1, PIGT, PLEKHO2, PLK2, PNMA8B, PODXL2, PPDPF, PPP1R15A, PPP1R16A, PPP6C,
PRAMEF19, PRELID3A, PRKACG, PRPF4, PRRG3, PRXL2C, PUDP, QTRT1, RAD23A, RALB, RASA4, RBMY1B, RCL1, REP15, RESF1, RFLNB, RGCC, RIGI, RPL13AP17, RPL21, RPL22, RTN4IP1, RUNDC1, S100A3, S100A5,
SASH1, SASH3, SAT1, SAT2, SBSPON, SCARNA1, SEC24B, SERINC5, SFXN1, SIRAL1, SIRAL2, SIRT4, SKA3, SLC18A3, SLC48A1, SLC4A1, SLC6A20, SLC6A6, SLC71A3P, SLN, SMN2, SNAP91, SNORA11, SNORA11B, SNORA67,
SP5, SP6, SPAG4, SPTSSA, SRSF4, SSBP2, STAC2, STRA13, STRA6, SUPT4H1, SUSD3, SZT2, TAPT1, TAS2R45, TAS2R9, TBX21, TECRL, TENM3, TEX12, TFF1, TG, THRSP, TMED9, TNF, TNPO3,
TSHZ1, TSPYL6, TUBGCP5, TYRO3, TYRP1, TYW1, UBE2F, UBN1, USP39, WBP1, WBP2NL, WDR73, ZBTB2, ZMYND12, ZNF26, ZNF697

Study: GSE45714
